Gene set: CPC010 HA1E 6H-dactinomycin-10.0
Species: Homo sapiens
Database: Enrichr library LINCS L1000 Chem Pert
Set type: genes differentially expressed after treatment with a drug or compound
Resource: https://clue.io/

Up-regulated or higher (27):
- EHD2 (EH domain containing 2)
- BBIP1 (BBSome interacting protein 1)
- CLN5 (CLN5 lysosomal BMP synthase)
- EIF3G (eukaryotic translation initiation factor 3 subunit G)
- RIPOR1 (RHO family interacting cell polarization regulator 1)
- TG (thyroglobulin)
- CPSF7 (cleavage and polyadenylation specific factor 7)
- ATP8A2 (ATPase phospholipid transporting 8A2)
- BAZ2A (bromodomain adjacent to zinc finger domain 2A)
- POLB (DNA polymerase beta)
- KIF18B (kinesin family member 18B)
- LEPR (leptin receptor)
- DDX3X (DEAD-box helicase 3 X-linked)
- AK2 (adenylate kinase 2)
- APOA1 (apolipoprotein A1)
- IGHM (immunoglobulin heavy constant mu)
- KCNF1 (potassium voltage-gated channel modifier subfamily F member 1)
- OLFML2B (olfactomedin like 2B)
- MAPKBP1 (mitogen-activated protein kinase binding protein 1)
- IQGAP1 (IQ motif containing GTPase activating protein 1)
- PRPF18 (pre-mRNA processing factor 18)
- CYP1A2 (cytochrome P450 family 1 subfamily A member 2)
- AGER (advanced glycosylation end-product specific receptor)
- TANK (TRAF family member associated NFKB activator)
- NKAPD1 (NKAP domain containing 1)
- C6orf120 (chromosome 6 open reading frame 120)
- AURKA (aurora kinase A)

Down-regulated or lower (90):
- ABCA5 (ATP binding cassette subfamily A member 5)
- ABCA6 (ATP binding cassette subfamily A member 6)
- ABCD2 (ATP binding cassette subfamily D member 2)
- ACTB (actin beta)
- AICDA (activation induced cytidine deaminase)
- AMDHD2 (amidohydrolase domain containing 2)
- ANXA5 (annexin A5)
- AP3S2 (adaptor related protein complex 3 subunit sigma 2)
- AQP1 (aquaporin 1 (Colton blood group))
- ARHGAP35 (Rho GTPase activating protein 35)
- ARID1A (AT-rich interaction domain 1A)
- ARID5B (AT-rich interaction domain 5B)
- ARMC9 (armadillo repeat containing 9)
- ATP6V1E1 (ATPase H+ transporting V1 subunit E1)
- BAD (BCL2 associated agonist of cell death)
- BCLAF1 (BCL2 associated transcription factor 1)
- CALM1 (calmodulin 1)
- CARMIL1 (capping protein regulator and myosin 1 linker 1)
- CASP3 (caspase 3)
- CCHCR1 (coiled-coil alpha-helical rod protein 1)
- CCR9 (C-C motif chemokine receptor 9)
- CD3G (CD3 gamma subunit of T-cell receptor complex)
- CD4 (CD4 molecule)
- CHD7 (chromodomain helicase DNA binding protein 7)
- CHI3L1 (chitinase 3 like 1)
- CIB2 (calcium and integrin binding family member 2)
- CNOT4 (CCR4-NOT transcription complex subunit 4)
- COPS7A (COP9 signalosome subunit 7A)
- CREBBP (CREB binding lysine acetyltransferase)
- CREBZF (CREB/ATF bZIP transcription factor)
- CTF1 (cardiotrophin 1)
- CTRL (chymotrypsin like)
- CYLD (CYLD lysine 63 deubiquitinase)
- CYSLTR2 (cysteinyl leukotriene receptor 2)
- DAXX (death domain associated protein)
- DENND1C (DENN domain containing 1C)
- DNAI2 (dynein axonemal intermediate chain 2)
- DYNLT3 (dynein light chain Tctex-type 3)
- EED (embryonic ectoderm development)
- EGFR (epidermal growth factor receptor)
- EML3 (EMAP like 3)
- FAM149B1 (family with sequence similarity 149 member B1)
- FBXL12 (F-box and leucine rich repeat protein 12)
- FKBP4 (FKBP prolyl isomerase 4)
- FN1 (fibronectin 1)
- GGA2 (golgi associated, gamma adaptin ear containing, ARF binding protein 2)
- GPC4 (glypican 4)
- HDC (histidine decarboxylase)
- HDGFL3 (HDGF like 3)
- HEG1 (heart development protein with EGF like domains 1)
- HOXA2 (homeobox A2)
- ICAM1 (intercellular adhesion molecule 1)
- IFNA2 (interferon alpha 2)
- JADE2 (jade family PHD finger 2)
- JMJD6 (jumonji domain containing 6, arginine demethylase and lysine hydroxylase)
- KAT6A (lysine acetyltransferase 6A)
- KHDC4 (KH domain containing 4, pre-mRNA splicing factor)
- KIF14 (kinesin family member 14)
- KLHL21 (kelch like family member 21)
- LIPA (lipase A, lysosomal acid type)
- LSM14A (LSM14A mRNA processing body assembly factor)
- MAP2K5 (mitogen-activated protein kinase kinase 5)
- MNAT1 (MNAT1 component of CDK activating kinase)
- NALF2 (NALCN channel auxiliary factor 2)
- PLSCR2 (phospholipid scramblase 2)
- PLSCR4 (phospholipid scramblase 4)
- PLXDC1 (plexin domain containing 1)
- PLXNA1 (plexin A1)
- PPP1R14B (protein phosphatase 1 regulatory inhibitor subunit 14B)
- PTK2B (protein tyrosine kinase 2 beta)
- RAB3GAP1 (RAB3 GTPase activating protein catalytic subunit 1)
- RALA (RAS like proto-oncogene A)
- RECK (reversion inducing cysteine rich protein with kazal motifs)
- RFPL2 (ret finger protein like 2)
- RPL18 (ribosomal protein L18)
- SH3BP5 (SH3 domain binding protein 5)
- SIKE1 (suppressor of IKBKE 1)
- SKIC2 (SKI2 subunit of superkiller complex)
- SLC22A1 (solute carrier family 22 member 1)
- SMNDC1 (survival motor neuron domain containing 1)
- SORBS3 (sorbin and SH3 domain containing 3)
- SOX11 (SRY-box transcription factor 11)
- SSTR3 (somatostatin receptor 3)
- STAT5B (signal transducer and activator of transcription 5B)
- TCERG1 (transcription elongation regulator 1)
- TMCO1 (transmembrane and coiled-coil domains 1)
- TP53BP1 (tumor protein p53 binding protein 1)
- TWF2 (twinfilin actin binding protein 2)
- USP6NL (USP6 N-terminal like)
- ZNF586 (zinc finger protein 586)
